Experiment: STAT1 DEFICIENT MOUSE GSE48970 CREEDSID GENE 1520 UP
Species: Mus musculus (genes given as human orthologs)
Database: ChEA3 benchmark signatures
Content: genes that go up after a single transcription factor is knocked out, knocked down or overexpressed (GEO study)

Genes (167):
A1BG, ACAT2, ACOD1, ACP7, ACSBG1, ACY1, ADAM1B, ADAM3A, ADGRL3, AFAP1L2, AHR, AMER3, ANKRD35, AREG, ARID5A, ARL5C, BEGAIN, BEX1, CATSPERB, CAV3, CCDC116, CCL5, CD38, CD4, CEACAM18,
CEMIP, CFAP65, CHSY3, CLEC4E, CMKLR1, COLEC12, CPM, CRMP1, CXCL11, DAO, DHCR24, DPT, EIF4E1B, EMB, EN1, EPHB3, ETNPPL, EXT1, F13A1, FADS2, FASN, FCRLB, FDPS, FGF1, FGR,
FOXS1, FSIP2, FXYD2, GBP7, GCNT2, GDA, GEMIN4, GJB3, GJD2, GNG8, GPAT3, GSTA3, GUCY2C, HEMGN, HGSNAT, HPGD, HSD17B7, IFNL2, IGF2BP3, IL1B, IL1R1, IL21R, IL22RA2, ITGA8, KCNJ10,
KIF21B, KRT20, KRTAP10-4, LEFTY2, LMOD2, LRRTM2, LSAMP, MAMDC4, MARCO, MEFV, MMP8, MMP9, MSTN, MSX2, MT2A, MUC13, MUC20, MYZAP, NAALADL2, NCAN, NECTIN3, NID2, NMRK2, NQO1, NT5E,
NUCB2, OLFM3, ONECUT3, OXT, P2RY13, PATE2, PAX3, PDE4B, PDYN, PIRT, PLXDC2, POLR1B, POPDC3, POU5F1, PPIF, PRL, PROCR, PTGER2, PTGIR, PTN, RCVRN, RIBC2, RLBP1, RTP2, SAA3P,
SCIMP, SEL1L3, SEMA4B, SERPINB12, SERPINB2, SLAMF8, SLC15A2, SLC25A22, SLC39A4, SLC40A1, SLC44A3, SLC7A11, SLPI, SMCP, SPIC, SPIN4, SPINT1, SPNS3, SPRR2B, ST6GALNAC5, STK40, TARM1, TBC1D23, TIFAB, TINAG,
TMEM169, TMEM223, TREM1, TREML4, TRIM15, TRPV5, TUBB2B, UBL4B, UNC5CL, UOX, VPREB3, VRTN, VSIG4, VSX2, WNT2, WWC2, ZNF112
